Organism: Homo sapiens
Source: Enrichr library LINCS L1000 Chem Pert
Set type: genes differentially expressed after treatment with a drug or compound
Resource: https://clue.io/

Up-regulated or higher (137):
FTH1, TM4SF1, LAMP2, PLAAT3, PEG10, PAPSS2, RIOK3, NDRG1, MLLT11, SYNE3, SC5D, P4HTM, HMGCS1, IFI27, OPTN, ATF4, CX3CR1, NQO1, ABCC3, HMGCR, IGFBP6, TPP1, CYP1B1, ZNF91, RRAS,
OPLAH, NOTCH2NLA, ME1, LPIN1, NUPR1, CFB, EMP1, ATP9A, GSN, LAMC2, PLPP3, MIR22HG, LGALS3, HSPA1A, RELB, BHLHE40, GDI1, FABP4, KYNU, TANK, AKR1C1, DHCR24, VAT1, TNS3, ITGB4,
AHNAK, NR3C1, SFN, NPC1, PDGFC, VCAM1, SFXN3, G0S2, LDLR, C3, STC1, CCNG2, SQLE, LDOC1, SQSTM1, DEPP1, CDKN1A, SELENOP, CHIC2, TFPI, FABP3, YPEL5, FDFT1, CFD, AKR1C2,
PTN, TNIP1, IDS, MAFF, HMOX1, POLD4, FZD7, NRIP1, CXCL2, GAS6, GULP1, BNIP3L, FADS2, DUSP5, PPL, PEX11A, RND3, ATP2B1, ACAT2, RPS4Y1, HLA-DPA1, FHOD3, MAP1B, EGFR, CYP51A1,
AOX1, IRF9, GPX3, PSD3, SDC4, DNAJB2, TNFAIP2, SRPX, KLHL21, MSMO1, PLXNA1, HMGA2, VNN1, DUSP4, LSS, JUP, FADS1, ZC2HC1A, CD55, STXBP1, SEMA3C, SOD2, PGGHG, MGAT4B, SAT1,
SGCE, SCD, GPM6B, DUSP3, SOX9, ZC3H12A, MME, F13A1, HBP1, HSPA6, TSC22D3, GLRX

Down-regulated or lower (139):
SRSF6, HMMR, NCAPG2, FOXM1, TDP1, HAT1, PARP2, TMPO, TRIP13, BUB1, BRCA1, FEN1, SLIRP, UBE2S, KIF18B, ASPM, CDC25A, DLGAP5, USP1, FH, UBR7, POLE2, RFC4, SPARC, EZH2,
TACC3, CDKN2C, H4C3, STMN1, EED, FABP5, CDC6, ATAD2, SSBP1, CDK2, PAICS, TFDP1, MCM6, CSE1L, GBP1, GINS1, GINS2, TIMM13, HMGB2, DTL, CDKN3, BCHE, MYCBP, SKP2, MYBL2,
MCM5, AMD1, TYMS, KIF20A, NOP56, VRK1, GTSE1, RRM1, DHRS11, TOP2A, NEK2, CDCA3, MCM4, PTTG1, KPNA2, ESPL1, MCM3, FGFR3, CKS2, PCLAF, ILF2, LIG1, PRPS1, LSM5, CENPA,
EIF4EBP1, H2AZ1, TK1, ASF1B, SMC2, TUBG1, CCNF, BIRC5, CCNA2, SUV39H1, POP5, RACGAP1, CENPF, SRM, PSPH, UCHL5, CD320, PA2G4, CEP55, RFC3, SNAP25, BAZ1A, RPA2, SHCBP1, CDK1,
TMEM47, ADRB2, LAMP5, RRM2, CYCS, MCM10, CDC20, C1QBP, MRPL42, NUSAP1, POLR3K, PCNA, GAS1, PLK1, AURKA, SRSF3, DHFR, NME1, MKI67, MAD2L1, MCM7, NOLC1, PBK, CENPU, DBF4,
MCAM, FKBP11, ABCE1, RFC2, NUP107, TSPAN13, PRC1, ANP32E, MPZL2, TPX2, MELK, LMNB1, ZWINT, MRPS12

Set: LJP006 MCF10A 24H-JW-7-24-1-10
